Gene set: BRD-K88620071
Species: Homo sapiens
Database: Harmonizome dataset LINCS L1000 CMAP Chemical Perturbation Consensus Signatures
Set type: small molecule perturbation
Association: gene-small molecule associations by differential expression of gene following small molecule perturbation
Measurement: gene expression by L1000 assay

Increased expression (242):
ATXN7L1, OPRL1, SPTB, KLF5, CCDC85B, P2RX6, SCN2A, HOXD12, JPH3, CEND1, CDH7, MRPL20, H2AC18, VAX2, ELAC1, CCAR2, SLC12A5, NDUFB5, RIMS1, PAK1IP1, DHODH, SLC27A5, RPA3, CABP2, SMYD3,
MYH13, TMEM106B, FAM90A1, SPEG, NUDT1, HNF4A, MRPL2, RBX1, TFAP2A, ANKRD2, S1PR4, MTMR6, MGMT, PRDM12, ASIC4, LSM6, ACTG2, MRTO4, CRX, COA7, GFER, NFU1, SHANK1, RMDN1, H4C1,
DNAH17, NDST3, LLPH, PLEKHA2, ELOA2, MRPL41, ATRAID, NDUFA9, SNRPG, NCBP2, TRMT9B, FGGY, ANTKMT, NDUFAB1, UMPS, NFIX, ATF1, ADAM9, FGF8, GBX2, ADSL, MRPL35, ITGAE, PYCR3, SOX15,
MCAT, HOXA6, CDH10, PPP1R37, P2RX3, ADRB1, PRR16, TSKS, KCNC4, AVPR2, MRPS11, S100A5, WDR70, NKX6-1, PROX1, DUSP26, ADK, CRYBB2, PGPEP1, PPP1CB, CXCR5, TWF2, NSL1, LINC00939, CMC2,
TRNAU1AP, PYGO1, TIPRL, PPP1R2C, TRIAP1, RRP7A, ADGRB2, H2BC11, GRTP1, POP4, CALD1, PSPN, CKS1B, OPRM1, PRRX2, RS1, KIF26B, MTSS2, TCF21, OPCML, EN1, SMG7-AS1, EXOSC9, TNNI3K, CCIN,
NUP37, PDSS2, PPIL6, ZNF804A, PTPRCAP, TFR2, CD79B, JMJD4, VTCN1, SSTR5, PAGE4, QRSL1, ASGR1, SIRT4, POU3F2, RAD51D, GYG1, TIMM8A, AFF3, CCDC134, SNCB, CENPN, GAS8-AS1, MAGOHB, DNAJC15,
SRD5A3, DGKG, HOXC5, DGCR6L, TIMM8B, COL9A2, CRACDL, GINS2, MPG, HTR3B, ANKRD53, GABRA1, NME8, ARHGDIG, ADGRE2, CLSPN, MSI1, DUX4L8, IRX4, BMERB1, GEMIN6, KRT33A, CA7, LYRM2, BANF1,
ZNRD2, NUP54, GPN1, GNG4, PIAS2, TLR6, UQCR10, USE1, C8G, SLC6A7, SLC25A24, CDH8, GCNT4, GNA12, SEC23A, DNMT3L, MAGEB1, TREH, PMS2P4, NKX3-2, PPT1, EMC6, EMC8, C1D, CD52,
PLEKHO1, DCTPP1, CYP4F11, TPM1, ATPAF2, OXLD1, G0S2, TRMU, DGKB, PPP4C, ELP4, PARD6A, BTBD1, POU3F4, TIMM10, MCTS1, AHDC1, FGF14, MYT1L, CCNC, POLE3, MEGF6, SLC26A1, GRM1, EGFL7,
RNF7, LY6H, NXT1, RPP40, PAX3, NPM3, TAF13, RNASEH2A, TLX3, CELA3B, POU4F3, SURF2, MAGOH, DRG1, MRPS15, BMP10, MR1

Decreased expression (248):
RBM6, DYNC1H1, UBR4, ATXN7, ZC3HAV1, SETD5, IQGAP1, HNRNPA1, TSC1, USP9X, AACS, GNE, HERC1, SEC31A, EPRS1, RBM5, AHCYL2, WNK1, BTG2-DT, SLAMF1, SEMA4D, ECPAS, UNC13B, VCP, SEC16A,
TRIP12, SERPINB4, NKTR, FNBP4, KMT2A, ADAR, SLC7A1, KIF13B, PASK, TYK2, FBXO46, PRKD2, NUP210, SERPINB3, ATF7IP2, DTX4, PPT2, XBP1, ZNF609, WARS1, SON, PIAS3, ABCD4, MCM3AP, BTAF1,
PRDM1, PKD1P1, KAT7, MYCBP2, CHD7, HSP90B1, TPR, PABPC3, CELF2, ARF1, MDC1, CEP85, STX3, BCL9, AARS1, SETD4, TULP4, ZNF304, MAST4, GNRH1, MLEC, KLHL3, POU2F1, MKNK2, EP400,
PITRM1, SRPK1, KDM6A, NPIPA1, UBAP2, DAG1, ALG13, OSBP, ACVR1B, ZBTB39, EZH1, ENTREP3, SPTAN1, PDZD8, MLPH, DOCK9, PIP4K2A, FOXJ3, PPARD, NXF1, RBM19, WAPL, DDB1, MAP4, RPS19,
DUSP14, RNF10, CASK, RNF38, ATG2B, SFSWAP, RAPGEF2, CEMIP2, BRPF1, HERC2, ARID3B, AIFM1, USP6NL, PTBP1, PLAG1, CNOT1, TSC22D3, CYLD, FOXO1, ZDHHC7, EGFR, RBBP6, NPC1, INPP4A, AP3D1,
MAN2B2, SECISBP2, HUWE1, EPB41L3, USP24, TPP1, HNRNPU, CS, NFE2L1, DYRK1A, ATP2A2, TMBIM6, KIF1B, ZFC3H1, ZRSR2, RNMT, EEIG1, ITSN2, ACAD8, GIGYF2, ITPKB, ITIH5, ZBTB40, CLIP1, HIVEP1,
RPN2, CELSR2, TRAPPC10, RANBP2, SIK3, CDK2, TTC3, PRKDC, ZNF384, ASXL1, TNIK, QRICH1, TRIM26, ESYT1, FARP2, ADAMTS9, ZNF211, EEF1A1, CRY2, ERCC5, ZC3H11A, BICRA, ZNF83, CPSF6, CNNM2,
SEL1L, SYNRG, INSR, NFIL3, HSPA2, ZFYVE26, STAU1, WDR6, BAG3, SNRNP200, GRB10, UBA1, DCP1A, SSH1, CKAP5, FYN, IRF1, RUSC1, GPATCH8, HECTD4, IGF2R, ARHGEF2, PABPC1, MYOF, ACTMAP,
CREBBP, ZNF274, DCAF1, VPS13B, ANKRD17, GLI3, KDM2A, MDN1, SRPRA, RACK1, KDM3A, PI4KA, BAMBI, SAP30L-AS1, RALGPS1, ZBTB43, PRRC2B, MMS19, DHX8, KIFAP3, BLTP1, NUP98, TNFRSF10B, CEP43, FEM1C,
HELZ, CWC25, HDLBP, WDR44, NUCLEOLIN, RSF1, PRKX, LAMP3, APOL2, HYOU1, LAMB2, PIGG, NOP53, RPS11, WHRN, PBRM1, PRP4K, EVC, MNT, LRBA, BPTF, ELAPOR1, MYO1D
